PGK1
Homo sapiens, Harmonizome dataset LINCS L1000 CMAP CRISPR Knockout Consensus Signatures

phosphoglycerate kinase 1. The protein encoded by this gene is a glycolytic enzyme that catalyzes the conversion of 1,3-diphosphoglycerate to 3-phosphoglycerate. The encoded protein may also act as a cofactor for polymerase alpha. Additionally, this protein is secreted by tumor cells where it participates in angiogenesis by functioning to reduce disulfide bonds in the serine protease, plasmin, which consequently leads to the release of the tumor blood vessel inhibitor angiostatin. The encoded protein has been identified as a moonlighting protein based on its ability to perform mechanistically distinct functions. Deficiency of the enzyme is associated with a wide range of clinical phenotypes hemolytic anemia and neurological impairment. Pseudogenes of this gene have been defined on chromosomes 19, 21 and the X chromosome. [provided by RefSeq, Jan 2014] (NCBI Entrez Gene Database, 5230)

Link: https://ncbi.nlm.nih.gov/gene/5230
Set type: gene perturbation
Association: gene-gene associations by differential expression of gene A following perturbation of gene B
Measurement: gene expression by L1000 assay

Increased expression (249):
GNAS, BLTP2, ID1, PEG10, SLC26A2, ITM2A, GPC3, RHOBTB3, SERPINA3, TENT5A, MGP, MAGEA3, DHRS2, TMT1A, EEF1A2, GOLGA8A, TCF4, LCP1, EDN3, BEX1, CRABP1, CADM1, ID3, CPE, UBR7,
PRKD3, DPP8, NBPF10, TM4SF1, SLC38A1, NFIB, RELN, OXA1L, COL9A3, PURA, PCDH9, NTRK2, MAGEA12, SFRP1, EMP2, MT1E, OLFM1, COL6A2, SRSF1, MKNK2, FAM222B, DLST, RGS5, GSTM3, FABP7,
C14orf132, CXCL12, COL6A1, FHL1, GNG11, ARHGAP44, CHPT1, TIMP3, HSD17B2, MT1M, FKBP5, DLD, HACD3, THBS4, MT1HL1, ATP1A2, SLC35G2, ABCA8, F3, USP34, GLUL, ZBTB16, IGF2BP3, LRP8, PDE10A,
FMO2, CTNND2, MFAP4, MAB21L1, CCP110, SLC26A3, ACACB, ANP32A, NKTR, DCLRE1C, AHNAK, H1-10, LMO2, MT1H, SGCE, GLTP, MAGEA1, PGBD5, ZNF652, TSPAN7, UBE2E3, PAX6, EMP1, ASPH, UBXN7,
MEOX2, LIMCH1, ZBTB35, CA4, DDX21, PDPK1, TSC22D1, DVL3, BTF3P11, ZEB1, GBP2, AHCYL1, MBD2, SLPI, SOX11, MT2A, CD70, KIF20A, CREBZF, DCHS1, PI3, PFN2, TNNC1, SDC2, HMGB1,
RIOX2, CDC42, ARL6IP5, SUSD4, C2orf68, USP13, GNA11, NOTCH2NLA, GUCA2A, PDAP1, PAPSS2, SPRY2, CLCA4, MSH2, MEX3D, PRRX1, HIRA, ZMYND8, RASA4, RNPS1, CDC123, UBR5, PGD, HNRNPA0, TENM3,
CUX1, MS4A12, GRAMD1B, CS, KMT2A, EML4, ATP9A, CDV3, PDE4B, CDA, PDE3B, DLG1, ADD3, ARMCX3, NFIC, CHGB, PROM1, SEPHS1, FABP4, NR2F2, CAPRIN1, USP6NL, ZNF281, AP1S1, PTCH1,
BEX3, PRKAG2, MGLL, U2AF1, GARS1, TFDP1, FUBP1, RAB3GAP2, CEACAM7, LAMA2, ADK, PCOLCE, MECP2, RTN2, OPHN1, EHHADH, PLCG1, CRYAB, SYNE3, BST2, SNHG14, SPARC, PRKCA, ACAT1, LOX,
SLCO3A1, TBC1D2B, GRK5, ADAM22, TGFBR3, ZMYND11, CSNK1G2, CASD1, CXCL8, VPS35, CRK, WASF2, ZNF106, NPM1, ABHD17A, HK2, NOTCH2, RAB1A, MAP1B, DLAT, ARHGAP32, KLF9, NMNAT2, NRCAM, TNPO3,
SCD, STMN2, FGFR1, FMOD, PSRC1, KYNU, CAV1, SEC61A1, TAF9B, RBBP4, ME2, TFPI, PHTF1, PRKAR2A, HEG1, SRSF5, FOCAD, CD320, HNRNPUL2, PDHA1, MBNL1, NES, KIF14, UQCRC2

Decreased expression (249):
TOX3, TUBB2A, TACSTD2, PUF60, IGFBP2, DIPK1A, AMIGO2, BPHL, WT1, IDO1, NUSAP1, AQP3, QPCT, DEGS1, ALCAM, VEGFA, SPON2, CSTA, FCGR2B, CTSH, LSM5, PXDC1, HPGD, GRB7, RNASE1,
SNCA, RNASE6, HBD, CA2, CDH1, GUCY1A1, ITGAM, HOXB2, PLBD1, HNMT, RNF167, ACP3, EPCAM, XCL1, RAMP1, AGTR1, GJA1, MSMB, CXCL11, CEACAM6, SAMSN1, ENC1, GPR183, GPR137B, ACP5,
TARP, CPA3, HSD11B1, CRYM, SLC44A4, SAT1, SPINT2, F5, AMACR, BCL2L1, SLC17A3, AIF1, PSTPIP2, FZD5, DPP4, NKX3-1, ENPP4, TMEM176B, BASP1, SLCO4C1, SMPDL3A, IRF7, STEAP1, FRMD4B, DAPK1,
FBP1, C2CD5, STK26, DSP, BBOX1, ISG15, LGALS2, LAMP3, PYCARD, KLK10, FPGS, AHNAK2, PDZK1IP1, EFNB2, XIC, TUFT1, CALB1, SERINC5, GMPR, C1QB, TIMM9, SOCS1, S100P, CST1, IGSF6,
F13A1, BIK, NEDD9, ALAS2, CASP1, SLAMF1, SLC3A1, TMEM176A, LST1, LY86, LIMK2, HOXB6, CYTIP, ANPEP, CYP4A11, NKG7, SULT1C2, VCAM1, CASP10, CD86, GBP1, FKBP9, CEACAM5, CANT1, CLEC4A,
GALNT3, IFI27, BPGM, CTSV, DUSP3, CNN1, CYB5A, OSBPL10, CD300A, TYROBP, MLPH, MS4A4A, CXCL10, CD38, KLK2, SRC, IER2, BLVRB, MIPEP, LYZ, PLAAT4, MPP1, TJP2, GPX2, USP18,
KLF10, DDX60, MDK, RNF19B, MYCL, GNG10, NIBAN1, CHAC1, NTS, VAMP8, SLC7A7, GALNT11, APOBEC3G, LY96, BHMT, AQP9, PHLDA2, THBS1, AHSP, SELENBP1, ITGA4, ETNK1, ZNF267, SLCO1B3, MYRF,
PBLD, GUCY1B1, CCR2, MOSPD1, SH3YL1, GJB1, LACTB2, CSF2RB, LGALS9, SNHG32, GREM1, PLA2G7, POLR1D, LGALS4, IRF9, AHR, CST7, MARCKSL1, DIO1, UTP14A, LY75, ESRP1, MRPS28, CREB3L1, CXCL14,
OSTM1, GNLY, RAB38, PCNA, CXCR4, TSPAN1, SPINT1, H2AC6, LGR5, KRT1, ENPP2, EGR3, CEP15, SLAMF7, MX2, ZCCHC10, H2BC12, GPC4, PTGER3, FCGR2A, ZNF468, TNFAIP8, FCER1G, TXNDC9, KLK3,
SEPHS2, IFI6, LDLRAD4, CX3CR1, FXYD3, ADAP2, TFEC, FAAH, ELF3, SMTN, SLC3A2, TTC38, HSPA6, LCK, MICAL2, YARS1, CLEC7A, ACE2, PLS1, GIMAP4, PDGFC, NSG1, SLC12A7, C1GALT1
